Yap1 U251 Stably App GSE100891 3
Homo sapiens, Enrichr library RNAseq Automatic GEO Signatures Human

Study: GSE100891
Set type: genes differentially expressed between conditions of a GEO RNA-seq study

Up-regulated or higher (250):
ABCA12, AC000367.1, AC006486.9, AC138969.4, AC240274.1, AC255361.1, ACSM2A, ADAMTS15, ADAT3, ADCY10P1, ADGRE5, ADGRV1, ADRA1B, AEN, AGER, AKR1B10, ANKHD1, ANKRD30BL, ARHGEF16, ARID5A, ARMC6, ATF5, ATOH8, AVIL, BTN2A1,
C1QTNF3-AMACR, C6orf141, CACNA1D, CAPS, CARINH, CC2D2A, CCDC17, CCDC30, CCT6A2P, CD68, CDRT4, CEND1, CENPO, CHAC1, CHRNA3, CICP27, CLEC2D, CORO2B, CSMD2, CTC-360G5.8, CTC-429P9.4, CTC-487M23.8, CTD-2192J16.22, CTD-2207O23.12, CTD-2311M21.2,
CYB5R2, CYP1A2, CYP27B1, DCAF8L2, DDI2, DDX60L, DHODH, DHX34, DKK1, DNAJC28, DTX4, DUSP4, EGR1, EID3, ELAC1, ETV1, ETV4, ETV5, EVC, EXOSC4, F2RL3, FAM231D, FAM241A, FAM86B3P, FAM86DP,
FANCB, FBXO15, FLACC1, FRK, FZD5, GATA3, GCNA, GFI1B, GNG3, GPD1, GPR156, GTSE1, H2AC19, HDAC4, HELZ2, HERC6, HIVEP3, HMCN1, HOMER3, HSD17B2, HSD3B1, HTR7, ID1, ID2, ID3,
ID4, IFI35, IFI44L, IFI6, IL15, IQANK1, ISG15, ITGA7, JSRP1, KBTBD11-OT1, KCNAB1, KCNMB3, KCNQ5, KCTD15, KDR, KHDRBS3, KLF16, KSR1, KSR2, LGALS9, LINGO2, LNX1, LONRF2, LONRF3, LYPD1,
MAP2, MRM3, MRPL52, MX1, MX2, MYH3, NAA16, NAP1L4P1, NAPRT, NCDN, NCOA5, NHSL1, NICN1, NLRC5, NOS2P3, NPHP3-ACAD11, NRSN1, NRXN3, NTNG1, NWD1, OAS2, OAS3, PARGP1, PARP10, PARP12,
PCDH7, PDF, PER2, PEX5L, PFN1P6, PNPLA4, POLR1G, PRDM16, PTGS2, QRICH2, RAB11FIP1P1, RAB43, RAB7B, RAD54B, RAET1G, RCCD1, RELT, RIF1, RIGI, RINL, RP11-1023L17.1, RP11-124L9.2, RP11-176H8.1, RP11-188C12.2, RP11-216M21.1,
RP11-274B21.12, RP11-308D16.2, RP11-468E2.4, RP11-644F5.10, RP13-39P12.2, RP3-382I10.7, RRP7A, RTKN2, RYR3, SAG, SAMD9, SAMHD1, SEMA5A, SESN2, SFXN5, SHC3, SIPA1L2, SLC15A3, SLC22A25, SLC2A8, SLC3A2, SLC4A5, SLC51A, SLC6A9, SLCO4A1,
SLCO5A1, SMG1P1, SMIM10L2B, SMPD3, SPC24, SPDYE11, SPDYE9, SPHK1, SPNS2, SPOCK1, SPOCK2, SPRED3, SPRY3, SRGAP3, SRRT, STAG3L3, SYNE2, TGFA, TMEFF2, TNFSF4, TOGARAM2, TRANK1, TRAPPC14, TRIM14, TRIM25,
TSNAX-DISC1, TSPAN7, TSSC2, TTYH1, TXLNG, UBAP1L, USP18, VIL1, VPS18, WNK3, WSCD1, ZACN, ZBTB40, ZDHHC14, ZGRF1, ZNF267, ZNF550, ZNF587B, ZNF620, ZNF761, ZNF782, ZNF783, ZNF90, ZNF92, ZNG1C

Down-regulated or lower (249):
ABI3BP, AC027612.6, AC093616.4, ACKR3, ADA, ADAM12, ADAMTS14, ADAMTS9, AGBL2, AJAP1, AJUBA, AK4, AK5, ANG, ANKHD1-EIF4EBP3, ANXA6, ARFGAP3, ARHGAP42, ARL6, ARPC5, ARRDC4, BICC1, BLOC1S5-TXNDC5, BNIP3, CA9,
CALD1, CALHM5, CAST, CAV2, CCDC196, CCDC80, CCN1, CD24, CD55, CD9, CDH11, CDH13, CDKL1, CDKN1C, CFAP263, CMTM8, CNN1, CNN2, COL11A1, COL11A2, COL1A1, COL5A1, COL6A3, CPA4, CSRP1,
CT45A1, CTSH, CXCL14, CYBRD1, CYP1B1, CYSTM1, DAB2, DCDC2, DDO, DEPP1, DHDH, DKK3, DNAJC15, DNAL4, DSTN, EDIL3, EIF4E3, ELOVL5, ELOVL6, ETV2, EVA1A, EVI2A, FADS1, FADS2, FAM107B,
FAM13C, FBN1, FSTL1, FTL, FUT8, FZD4, GADD45B, GLDN, GLIPR2, GPC6, GPHRA, GRIK4, HKDC1, HMGCR, HMGCS1, HPD, HSPB8, IFNWP19, IFT70A, IGFBP5, IL17D, IL1R1, IL31RA, ILK, INCA1,
INSIG1, ISLR, ISY1-RAB43, JAK3, JAKMIP2, JPH1, KCTD12, KDELR3, KIAA1549L, KRCC1, KRT18, KRT80, KRT81, LAMP2, LEPR, LFNG, LGALS3, LGR4, LIPG, LOC102724594, LOXL4, LYPD6, MAGEA2, MAGED1, MAMDC2,
MATN3, MEGF6, MEST, MICAL2, MOSPD2, MPZL2, MSMO1, MSTO2P, MT-CO1, MT-CO2, MT-CYB, MT1E, MT1F, MTMR6, MTUS1, MYADM, NABP1, NANOS1, NBL1, NEBL, NEFM, NEURL1B, NMT2, NNMT, NPL,
NREP, OCEL1, OCLN, OLFML2A, OSTM1, P3H2, PAM, PDE5A, PDGFB, PDP1, PEA15, PEX7, PLCE1, PLK2, PMP22, PNPLA3, PODXL, PPARA, PPFIA2, PROS1, PRR5L, PRSS23, PTPRE, PYGL, RAB11FIP1,
RAB31, RALGPS2, RASGRF1, RECK, RGS3, RGS5, RHOBTB1, RNF145, RP11-529A4.4, RP11-762H8.2, RP11-793H13.10, RP11-903H12.5, RP11-949J7.8, RRAGD, S100A10, S100A11, S100A2, S100A3, SAMD15, SCD, SCN2B, SEMA3B, SEMA3C, SEPTIN4, SERTAD4,
SF3B6, SLC17A5, SLC1A3, SLC2A12, SLC38A3, SLC38A5, SLC66A3, SLC8A1, SMIM3, SNAI2, SPATA6, SRR, SRRM3, SSPN, STARD4, STOM, SYNC, TANK, TBX6, TGFB2, THY1, TIMP3, TINAGL1, TLCD4, TM4SF1,
TM4SF19, TMEM123, TMEM45A, TNFAIP2, TNFRSF1A, TPGS2, TPM1, TPM4, TRIM34, TRNP1, TSPAN2, TUBA1A, TXNIP, UGCG, VTCN1, WDR88, WIPI1, WNT2B, XYLB, YAP1, ZNF32, ZNF354A, ZNF385B, ZNF709
